Organism: Homo sapiens
Source: KnockTF
Method: differential expression after knockdown or knockout of a transcription factor or cofactor; direction is not given

Most changed genes, in the source's order (500):
TNFRSF6B, GRHL3, MYO1B, DRD2, PDE6G, TUBA3D, CCDC40, ANKS1B, BEST3, CRIM1, RAPSN, MOG, WWC1, SNORA17B, EPS8L3, SH2D4A, KLK4, ZNF835, PDLIM3, ACTG2, MCTP1, KCNK4, FAM3D, FMN1, DMGDH,
MACROH2A2, PCDH12, TMTC1, KNDC1, C9orf153, SNCAIP, PAPPA2, IL33, RAB37, CCR3, PRDM16, GZMB, SLC9A7, CEBPE, PSTPIP1, UGT2B11, LYNX1, IL5RA, SLC6A12, CALD1, COL5A1, EDA2R, SNAP25, GARIN1B, BRDT,
SLC25A27, SGMS2, PKIA, NCF1B, FSD2, ZNF682, CCT8L2, GSTA2, ESPNP, RARRES2, ARHGEF5, NLRC4, CBLN1, CKAP4, MMEL1, PLEKHA6, PTPRN2, MN1, RXFP1, LCTL, GOLGA6B, XG, LIPC, CCL3L3, CYTIP,
MIA, NXPH1, CC2D2B, FAM41C, PLB1, LOC100132215, SPMIP6, ENTPD8, CREB3L3, ULK2, OAS1, IGFALS, CPNE6, RIPOR2, SEC16B, AMOT, GADD45G, RFTN1, MIP, FRAS1, SUSD4, CDH8, RBM46, SYN2, DPYSL5,
FAM131B, CCDC110, SCN4B, GRM8, TRARG1, MMP23A, POPDC2, DPEP1, SIK1, DTX4, ST6GALNAC3, CETP, DAB2IP, DUOX2, SLC17A8, SBSN, ATL1, ATAD3C, CES1P1, PPAN-P2RY11, ST8SIA5, PGLYRP4, NPB, SLC67A1-AS, CD79B,
ARHGEF33, SCUBE2, LAMA2, ABCC2, ARHGAP10, COL16A1, EPDR1, PHEX, TRPV4, C9, PPP4R4, CDH15, GUCY2D, PCNX2, GCM1, MYOF, MYO10, PTGES, FCGR1A, BMP6, FRMD1, TMEM171, CES5A, JAML, CADM3,
WDR88, CELP, HEG1, SH2D4B, AMBN, ATOH7, RGMA, TMEM119, C5orf47, AHNAK2, AGBL4, RUFY4, C2orf72, CCNI2, CNFN, POLR2J2, CSGALNACT1, KLKB1, SARDH, GNRH2, FGD2, ANKRD6, SLC22A17, NRP1, ADAD2,
GPR174, RHBDL2, HK3, CDC42EP5, VWA3B, KCNK7, PXT1, CAPN8, UCN2, RPH3A, EYA4, HGD, MTUS1, GRAMD2A, KANK3, LTB, SLC39A5, FAM50B, SIGLEC11, SSPOP, ITGAX, SLC26A7, S100A5, ITGAL, SEMA3G,
ANO2, ADCY2, TMEM40, EBF4, LAMB4, ABCC6, RNF125, EPHX3, CACNG7, TULP1, IGFBP5, FGF23, ARHGAP40, PCSK2, ATP13A4, MATN2, SCN7A, MDH1B, ADAMTS17, HMCN1, LEFTY2, FAM171B, BOLL, LGI2, OTOA,
SLC2A6, PTGER1, SGCB, GRM2, TMEM71, TMEM63C, C22orf15, REPS2, ANKK1, PYGO1, GPRC6A, ZNF80, GREM2, SLC35F3, PAX5, SIRPB2, TOX, CIMIP2B, HBB, ANXA8, CGB1, GAS2L2, GPIHBP1, CELF4, GABRA2,
TYMP, GCK, PLXDC1, EBF1, TMPRSS9, ARHGEF10L, ATP6V1C2, F2RL1, TMC4, CALCRL, GRIN3B, IRF5, ARK2C, TKTL2, ABCA9, NEK10, HSPB7, DDO, FXYD7, SUGT1P3, SNORA74A, SAMD3, ESR1, HPN, ATP8A2,
CABLES1, HHATL, ZBTB32, SYT1, APOBEC3H, HNF4A, GATA3, NEDD9, DPPA4, HIF3A, NCAN, IL1RN, TDRD9, TIMP4, CABP1, TBX20, SOAT2, NPR1, DRC3, FLJ13224, ODAD3, KLRC2, TRIM39-RPP21, VENTXP1, SCNN1A,
PDGFRB, LTBP2, IQCN, SPACA3, H4C2, ABCG2, LRP2, LRAT, GFPT2, SLAMF9, GGN, KRT222, LOC100129138, BIK, CD247, MAPK8IP2, SMPX, PROK1, TGIF2LX, SEMA3D, JAM2, RSPH10B, GAP43, CATSPER4, PRSS50,
TBC1D16, GNG4, CACNA2D4, MMP2, PRKCG, PRAM1, TSNAXIP1, ECHDC2, HDC, ZNF362, CSTA, APOC4, NPW, RAP1GAP2, SERF1A, CLEC18A, CACNA1G, ALDH3B1, ETV7, CLCA1, GUCA1A, SLC4A8, COL23A1, HHAT, CAMK2B,
NGEF, FGFR2, ST6GALNAC2, FRY, KCNN2, ADA2, SERPIND1, P2RX3, KCNIP3, NRP2, NR4A3, KIAA1217, ABCC11, SASH3, NECAB1, KRT36, APOBEC3A, SOX15, SYNE1, MTUS2, LOXL2, NACAD, NR5A1, OIT3, CYP1A1,
KCNN3, UNC80, SLC22A14, PLA1A, CORIN, LRRTM2, SDK1, CYP17A1, NCAM1, CLEC1A, NR3C2, FGD5, CLSTN2, RSPH1, MFAP4, LPO, KLHL30, FAM110B, SLC26A5, SYNPO2, NBEA, CCR9, HAP1, ZC3H12D, NEUROG2,
PNPLA1, TSPYL5, CTAGE10P, SATB1, CIMAP1C, TMEM121B, CTAG1B, RTN4RL1, GNG2, OR2AK2, WDR86, EYS, COL4A6, TMEM229B, ARHGEF15, LOC338963, FBXW10B, PALM2AKAP2, VSIG8, PCDHGB4, RTL1, DACH1, GOLGA8IP, RMRP, SLCO3A1,
CRYBA4, TRIM15, DBIL5P, NKD2, ZFR2, S1PR1, KIF17, MS4A13, PYDC2, ARMC9, GNG8, DTNA, KLRC4, TGFB2, RUNDC3A, DLGAP3, IGFBP3, SLC22A15, MYL11, MTRNR2L8, AKAP13, PLEKHB1, APBB2, SH3BP4, CD101,
SERPINE2, SEPTIN12, NLRC5, ZNF385B, DDX4, APOC2, PRKCE, ADAP2, FZD9, TPO, CHST7, MMP10, SYNM, TSHZ2, LILRB4, MAGED4B, IDO2, RPL23P8, RBMS2, TNS4, LGR6, RNASE4, LARGE1, GIP, LIAT1,
ANG, PADI4, FAM186B, GAGE10, TFAP2B, IFFO1, MCOLN3, PPP2R2C, FMO4, TGM5, GOLGA7B, TMEM184A, SCARA5, C1QTNF4, MUSTN1, EPSTI1, EPB41L4A, RAMP1, AS3MT, BIRC7, ROPN1L, PDE9A, ZNF837, MYO7A, SYCE1L

Perturbed factor: CCAR2 (DataSet_02_146)
